# Genes Up-Regulated In The Cortex Of zQ175 Neo- Mice Vs WT GSE123657

Organism: Mus musculus
Source: Enrichr library HDSigDB Mouse 2021
Set type: gene signatures collected for Huntington's disease research
Resource: https://www.hdinhd.org/

Genes (376):
Usp11, Calhm5, Chuk, Cib2, Ppfia1, Fus, Mtrf1l, Gpd2, Ezh1, Coq10a, Tenm3, Cntn6, Ppp1r14c, Samd14, Ppp6r3, Elavl3, Iars2, Sord, Cys1, Rnf168, Marcks, Mecp2, Flot1, Pcsk1, Agap1,
Nudt4, Cog3, Gpr27, Ppef1, Selplg, Gemin7, Met, Rbmxl1, Klhdc10, Slc49a4, Gas5, Etfdh, Nipal3, Fhl1, Twnk, Tmem131l, Cdkn1b, Plxna3, Pnma3, Dpysl3, Trpv2, Tmem192, Dennd1a, Psat1, Kif5b,
Psme1, Fam53c, Atp11a, Mdn1, Ascc2, Prim1, Agpat4, Cdhr3, Ehbp1, Bex6, Fkbp14, Sox11, Pnck, Tcf12, Grid2, Mindy1, Tpbg, Me1, Scn3b, Anapc5, Mid1, Upp2, Frmpd3, Dzip1, Ilk,
Mtus1, Cxxc4, Fech, Sfmbt2, Rimklb, Glra2, Trpc4, Med13l, Cnnm3, Fgf10, Efr3b, Rpl3, Foxp2, Fastkd1, Bhlhe41, Glrx, Cited2, Izumo4, Nicn1, Umps, Ranbp10, Fundc2, Mid2, Tmcc3, Anln,
Psmd11, Polr1b, Mrgpre, Tead4, Abracl, Ciart, Gdi1, Satb1, Dennd5a, Tbc1d9b, Slc25a27, Khdc4, Txnrd1, Atxn7, Gpatch8, Mturn, Hsdl1, Cbx4, Hdac1, Smarcb1, Ip6k1, Lrrn3, Pcdhgb6, Morn4, Asl,
Mvb12b, Rit2, Tfr2, Map4k4, Uevld, Cdh20, Pofut1, Atad2b, Ss18, Folh1, Scnn1a, G6pc3, Tef, Slc1a6, Chrnb2, Chd2, Srrm4, Prpsap1, Lag3, Efcab14, Mfsd11, Lgals8, Ankrd27, Mapkbp1, Nrbp2,
Gpr88, Mcu, Ggact, Pdgfc, Tbc1d31, Narf, Csnk1d, Dixdc1, Ralgps1, Tbcd, Klf6, Chd3, Afdn, Cracd, Igf1r, Abcd4, Dhx29, S1pr3, Zfhx4, Prkd1, Tmod3, Chdh, Parp4, Rspo3, Sgsh,
Stimate, Pak2, Tph2, Triqk, Fah, Bex1, Sec14l5, Ranbp17, Atg16l2, Fnta, Dbp, Chmp2a, Tmem50a, Atp6ap1l, Akr1a1, Arhgef10, Scg5, Emilin2, Pogz, Cd99l2, Rprm, Lrch3, Casc3, Trak2, Rad54l2,
Rnasel, Snrnp48, Sh3rf3, Hook2, Vipas39, Ube4b, Tcerg1, Pfpl, Dis3l, Neurl1b, Prdm8, Tceal1, Srsf11, Ppp2r3a, Rgl3, Slc45a3, Ablim3, Diaph1, Usp48, Tmem117, Lonrf1, Atxn1l, Hhip, Vwa8, Plxnb3,
Piezo2, Pcyt1b, Paf1, Tgs1, Cep135, Baz2b, Bach2, Castor2, Tceal3, Macrod1, Nelfb, Mob3b, Tor1b, Nr3c2, Marchf2, Myo1h, Adamts20, Onecut2, Slc6a15, Otud7b, Sbf2, Dnah14, Carhsp1, Eif4e3, Dnah5,
Irak1, Tctn3, Atp6ap1, Nanos1, Trnau1ap, Mapk3, Vps35l, Rufy1, Rsbn1l, Cpox, Srrm2, Enpp6, Aloxe3, Rgsl1, Riok1, Pik3cd, Aida, Dock9, Marchf1, Fyco1, Efnb2, Col12a1, Rgs22, Npr2, Pcdh10,
Tbkbp1, Ccsap, Naa16, Rab4a, Stil, Eloa, Max, Limk2, Cbx8, Fam124a, Rbm3, Zfpm2, Cyth1, Tmcc2, Crebbp, Dclk2, Carmil1, Xpo5, Ralbp1, Elac1, Srsf2, Nagk, Nudcd3, Gtf3c6, Smoc1,
Fuz, Ctps2, Tmem43, Zbed3, Meis1, Fam120c, Plb1, Ctss, Gng4, Zmynd11, Evi2a, Ptpdc1, Marchf8, Masp1, Rab2b, Ankrd13a, Polr2a, Dbndd1, Adamts2, Gbe1, Rcbtb2, Eef1a1, Ttc17, Gspt2, Cav2,
Foxo4, Arnt, Pkd1l3, Chn2, Gap43, Taok3, Srsf6, Lama2, Adgrg2, Zmpste24, Zcchc8, Ftx, Cdh2, Nr1d2, Eif3b, Sync, Dpysl5, Epc1, Gab2, Txndc11, Slitrk5, Olfml2b, Tceal5, Myl6b, Dgka,
Bbx, Abhd1, Fkbp1b, Ddx25, Ndufaf7, Cblb, Zfand2a, Prune2, Slc44a2, Parp12, Kcnf1, Suv39h1, Mir100hg, Bag2, Cep120, Tmc3, Arsb, Golph3l, Echdc2, Gtf2e1, Zfp90, Ddx5, Hjurp, Rbm33, Gprasp2,
Cog8

Study: GSE123657
